Set: PTP1B Macrophages Knockout GSE49449
Species: Mus musculus
Database: Enrichr library RNA-Seq Disease Gene and Drug Signatures from GEO
Study: GSE49449
Set type: genes differentially expressed between conditions of a GEO RNA-seq study
Resource: http://www.ncbi.nlm.nih.gov/geo/

Up-regulated or higher (497):
Aars1, AB124611, Abhd4, Actb, Actg1, Actr3, Adam9, Afg3l2, Akr1a1, Akt2, Aldoa, Alox5ap, Anxa2, Anxa4, Anxa7, Ap1b1, Ap1s2, Ap2s1, Ap3s1, Apobec3, Arap1, Arf2, Arg1, Arid5a, Arl6ip1,
Arpc3, Arrb2, Atf3, Atf4, Atox1, Atp5if1, Atp5mk, Atp6ap2, Atp6v0b, Atp6v0c, Atp6v0d1, Atp6v0e, Atp8a1, B2m, B4galt6, BC037034, Bcar3, Bcl2a1b, Bcl2l1, Bcl3, Bmp2k, Brd2, Bst1, Bzw2, C1qb,
C1qc, C3ar1, C5ar1, Calm1, Calm2, Cap1, Capza2, Carhsp1, Casp1, Casp4, Ccl3, Ccl4, Ccl6, Ccl9, Ccr1, Ccr5, Cd14, Cd200r1, Cd244a, Cd274, Cd300c2, Cd300ld, Cd300lf, Cd302, Cd38,
Cd53, Cd5l, Cd63, Cd68, Cd74, Cdk20, Cdkn1a, Cfh, Cfl1, Chmp4b, Chst11, Ciao2a, Clec2d, Clec4d, Clic1, Clic4, Cltb, Cndp2, Cnn2, Copz1, Cox4i1, Cpne2, Cst3, Ctsa, Ctsb,
Ctsc, Ctsd, Ctsh, Ctsk, Ctsl, Ctss, Cxcl16, Cxcr4, Cyrib, Cyth4, Dab2, Dazap2, Ddhd1, Dennd1a, Dhrs9, Dpep2, Dram2, Dstn, Ednrb, Eef1a1, Ehd4, Eif1, Eif1a, Eif2s2, Eif3h,
Eif4a-ps4, Ell2, Emb, Emilin2, Emp1, Eno1, Eps8, Esd, Ext1, F10, F13a1, Fabp4, Fabp5, Fau, Fbxl5, Fcer1g, Fcgr1, Fcgr2b, Fcgr3, Fcgr4, Fgl2, Fgr, Flot1, Flot2, Fnip2,
Fth1, Furin, Fxyd5, Gabarap, Gadd45a, Gadd45b, Gapdh, Gbp2, Gclm, Gcnt2, Gda, Gdi2, Ggta1, Gm10132, Uba52rt, Gm12715, Gm15500, GM15662, Mtrnr2l7, Gm28437, Gm28661, Gm29216, Ppp1ccb, Gm7206, Gng5,
Gngt2, Gpr137b, Gpr146, Gpr35, Gpx1, Gpx4, Gtf2f1, Gyg1, H2-Aa, H2-Eb1, H2-Q4, H3f3b, Hexa, Hif1a, Hk3, Hmox1, Hsbp1, Hsd17b10, Hsd3b7, Hspa8, I830077J02Rik, Icam1, Id2, Ifi204, Ifitm2,
Ifitm3, Ifnar2, Igf2bp2, Il13ra1, Il17ra, Il1rn, Il4ra, Il6st, Inpp5b, Irf1, Irf2bpl, Irgm1, Ist1, Itga6, Itsn1, Jak1, Jak3, Jpt1, Junb, Kcnk13, Kif3a, Krit1, Lamp2, Lamtor5, Lars2,
Ldha, Lfng, Lgals1, Lgals8, Lgals9, Lgmn, Lhfpl2, Lilrb4b, Lilrb4a, Litaf, Lpxn, Lrrc25, Ly6e, Ly86, Lyn, Lyz2, Mafb, Map1lc3b, Mat2a, Mcl1, Mcoln2, Mdfic, Mdh1, Mefv, Metrnl,
Mgst1, Midn, Mmp12, Mmp14, Mmp19, Mrc1, Mrpl52, Ms4a6c, Ms4a6d, Ms4a7, Msn, Msr1, Msrb1, mt-Atp6, mt-Atp8, mt-Co1, mt-Co2, mt-Cytb, mt-Nd2, mt-Nd4l, mt-Nd5, Mt1, Mt2, Mvp, Myd88,
Myl6, Myo1e, Naaa, Nampt, Ndrg1, Nfam1, Nfe2l2, Nfil3, Nfkbia, Nipa2, Nlrc5, Nras, Nrp2, Nsf, Nup62, Nxpe5, Ociad1, Odc1, Olfm1, Osbpl11, Osbpl9, Ost4, P2ry14, P2ry6, Pcna,
Pdpn, Pfkfb3, Pgap6, Pgk1, Pgs1, Picalm, Pik3cd, Pirb, Pisd, Pkib, Pkm, Pla2g15, Plek, Pltp, Pnp, Polr2l, Ppard, Ppia, Ppp1ca, Ppp2cb, Ppt1, Prdx1, Prkx, Pros1, Prr13,
Prune2, Psma3, Psmb10, Psmb7, Psmc1, Psmd8, Psme2, Pstpip1, Ptgs1, Ptpn1, Rab11fip5, Rab1a, Rab3il1, Rab7, Rac1, Rack1, Ralgds, Rap1b, Rap1gds1, Rassf2, Rbpj, Rcan1, Rela, Rin3, Riok3,
Ripk3, Rnaset2b, Rnf114, Rnf149, Rnf19b, Rnh1, RP24-560O24, Rpl10a, Rpl14, Rpl15-ps3, Rpl17, Rpl18, Rpl26, Rpl28-ps1, Rpl31, Rpl31-ps8, Rpl34, Rpl38, Rpl6, Rpl8, Rplp0, Rps11, Rps12, Rps14, Rps16,
Rps16-ps2, Rps2, Rps23-ps1, Rps24, Rps26, Rps27, Rps28, Rps3a1, Rps4x, Rps5, Rps6-ps4, Rps6ka3, Rps9, S100a1, S100a10, Samhd1, Sash1, Sav1, Sbno2, Scamp1, Sdc1, Sdc4, Sdcbp, Selenop, Sema6b,
Serf2, Serp1, Sh3bgrl, Sh3bgrl3, Skap2, Slamf8, Slc11a2, Slc12a7, Slc16a1, Slc25a51, Slc28a2, Slc2a1, Slc31a2, Slc35f6, Slc39a1, Slc39a14, Slc3a2, Slfn2, Smc1a, Smpdl3a, Snx1, Snx5, Snx8, Socs3, Socs6,
Sod2, Sphk1, Spp1, Spred1, Srgap2, Srgn, Srsf5, St6galnac4, Stat3, Sting1, Stx12, Stx7, Stxbp5, Susd6, Syk, Tagln2, Tbc1d9, Tcf4, Tcp1, Tent5c, Tfec, Tgfbi, Tgm2, Thbs1, Tiam1,
Timm10b, Timp1, Tle3, Tlr1, Tmem106a, Tmem123, Tmem140, Tmem258, Tmsb4x, Tnfrsf1a, Tnfrsf26, Tpd52, Tpi1, Tpm3, Tpm4, Tpt1-ps3, Trem2, Trim30a, Tspan13, Tspan14, Tspan4, Tspo, Tuba1b, Tuba1c, Tubb6,
Twf1, Txn1, Txnip, Ubash3b, Ubb, Ube2d3, Ube2f, Ubl5, Ugt1a7c, Vav1, Vcl, Vdac2, Vim, Vmp1, Wfdc17, Xbp1, Xdh, Zbtb18, Zfand5, Zfp36, Zfp655, Zyx

Down-regulated or lower (498):
2510009E07Rik, 5031439G07Rik, 9930111J21Rik2, Abcc5, Abhd12, Abr, AC149090, Acin1, Acly, Acox3, Actn1, Actn4, Actr2, Adam10, Adam17, Adcy7, Add1, Adgre5, Adss1, Agap1, Ago2, Ahcyl1, Ahnak, Ahnak2, Akt1,
Alas1, Alcam, Aldh2, Ankrd11, Ankrd12, Ankrd13a, Ankrd52, Ano6, Anpep, Anxa1, Anxa5, Ap3d1, Aplp2, Apoe, App, Arfgef2, Arhgap10, Arhgap25, Arhgap31, Arhgap45, Arhgap9, Arhgdia, Arhgef1, Arid1a, Arid3a,
Arih1, Arl11, Arl5a, Arl8b, Arpc1b, Arpc5, Arrb1, Asap1, Atp13a2, Atp1a3, Atp1b3, Atp2b1, Atp6v1a, Atp6v1b2, Atp6v1c1, Treml6, Bag6, Baiap2, Basp1, BC005537, Bhlhe40, Bhlhe41, Birc6, Bnip3l, Brd4,
Nhsl3, CAAA01147332, Cab39, Calr, Camta2, Canx, Capg, Capn2, Caprin1, Cbl, Ccni, Ccrl2, Cd300a, Cd300lb, Cd36, Cd44, Cd9, Cd93, Cdc42, Cdc42se2, Cdk18, Cdkn1c, Cds2, Cebpa, Celf2,
Cenpb, Cerk, Cgnl1, Chd3, Chd4, Cic, Ckap4, Ckb, Clcn7, Clec7a, Cln8, Clta, Cltc, Cmip, Cnot6l, Col1a1, Col1a2, Colgalt1, Coro1c, Cotl1, Cox7c, Cpd, Cpeb4, Cpt1a, Creg1,
Csf1r, Csf2ra, Csf2rb, Csf2rb2, Cstb, Ctdsp2, Ctsz, Cyb5r3, Cybb, Nopchap1, Dag1, Daglb, Dcaf7, Ddx6, Degs1, Dennd4c, Dgkz, Dhrs3, Diaph1, Dio2, Dnajb14, Dnajb6, Dnase2a, Dnmt3a, Dock2,
Dock8, Dop1b, Dot1l, Dync1h1, Edem1, Eef2, Efhd2, Egr2, Ehbp1l1, Eif3f, Eif4a1, Eif4b, Eif4g1, Emp3, Entpd1, Ep300, Epb41l2, Erdr1x, Esyt1, Fam120a, Fam168a, Fam168b, Fam20c, Fam219a, Fam234a,
Fblim1, Fbxo32, Flna, Flnb, Flrt2, Flvcr1, Fn1, Foxo3, Ftl1, Gaa, Gabarapl1, Galc, Gas2l3, Gas7, Git1, Glg1, Gltp, Glud1, Gm28438, Gna12, Gnai2, Gnaq, Gnas, Gns, Gpnmb,
Gprc5b, Grk2, Grn, Gusb, H2-D1, H2az1, Hcfc1, Heatr5a, Hectd1, Hipk1, Hipk2, Hmga1, Hnrnpab, Hnrnpu, Hnrnpul2, Hsp90ab1, Hvcn1, Idh1, Igf2r, Il11ra1, Inf2, Iqgap1, Iqsec1, Irf5, Itgam,
Itgax, Itgb2, Itm2b, Itpkb, Itpripl2, Ivns1abp, Jun, Kcnj2, Kif1c, Klhl24, Kmt2a, Kmt2d, Kmt2e, Knop1, Lamp1, Laptm5, Lasp1, Ldlrap1, Lgals3, Lipa, Lmna, Lpl, Lrp1, Ltbp3, Lyst,
Macf1, Maf, Malt1, Mamdc2, Man1c1, Man2b1, Map4, Map7d1, Maz, Mbnl1, Mef2a, Mef2d, Mfge8, Mfsd12, Mgat4b, Mgrn1, Mical1, Mink1, Mknk2, Mlec, Mlxip, Mnt, Mpeg1, Mroh1, Mrtfa,
Mrtfb, mt-Co3, mt-Nd1, mt-Nd4, Mtpn, Mtss1, Mycbp2, Myh9, Myo1f, Myo5a, Myo9b, Myof, Naa50, Naglu, Naip2, Nceh1, Ncf1, Nckap1l, Ncoa4, Ncor1, Ncor2, Ndst1, Neurl3, Nfe2l1, Nfic,
Niban2, Nin, Nisch, Notch2, Npc1, Npc2, Npy, Nrp1, Nsd1, Numa1, Ogdh, Ogt, Osbpl8, Ostf1, Pabpc1, Pacs2, Parvb, Pcyt1a, Pdxk, Peds1, Pfn1, Pgd, Piezo1, Pik3cb, Pip5k1c,
Pitpna, Pitpnc1, Pitpnm1, Plaur, Pld3, Plec, Plekhm1, Plekhm2, Plin2, Plin3, Plk2, Plxna1, Plxnb2, Plxnc1, Plxnd1, Pnpla2, Pnpla7, Polr2a, Por, Ppp1r9b, Prex1, Prkar1a, Prkcb, Prkcd, Prpf8,
Prrc2a, Prrc2b, Prrc2c, Psap, Ptafr, Ptbp3, Ptma, Ptms, Ptp4a2, Ptpra, Ptpre, Rab14, Rab3gap2, Rab43, Rab7b, Rap2a, Rasa3, Rasa4, Rassf3, Reep3, Rgs1, Rhob, Rilpl2, Rpl13, Rpl13a,
Rpl14-ps1, Rpl18a, Rpl19, Rpl21, Rpl23a, Rpl24, Rpl27a, Rpl35a, Rpl36, Rpl37, Rps18, Rps23, Rps27a, Rps6, Rrbp1, Rsrp1, S100a4, S100a6, Samd8, Sdc3, Sel1l, Sema4d, Sestd1, Sgk1, Siglec1,
Sirpa, Ski, Slc12a6, Slc15a3, Slc16a10, Slc27a1, Slc29a3, Slc30a1, Slc37a2, Slc43a2, Slc6a6, Slc6a8, Slc8b1, Smarca4, Smarcc2, Smim14, Snx27, Soat1, Son, Sort1, Spag9, Sptan1, Sqstm1, Srcap, Srrm2,
Srxn1, St8sia4, Stab1, Steap3, Stk10, Stom, Stra6l, Stt3b, Sulf2, Sun2, Syngr1, Tacc1, Tapbp, Tbc1d20, Tcf25, Tcirg1, Tecpr1, Tfeb, Tgfb1, Tgfbr1, Timp2, Tkt, Tlk1, Tln1, Tmed10,
Tmem132a, Tmem164, Tmem184b, Tmem86a, Tmsb10, Tnfaip2, Tnfrsf1b, Tnrc6a, Tns1, Tns3, Tpcn1, Tpra1, Tpt1, Trip12, Trp53inp2, Trrap, Ttyh2, Tubb5, Ubald1, Ubc, Ube2l3, Ubr4, Ucp2, Ugp2, Uhmk1,
Unc93b1, Usf2, Usp9x, Vat1, Vcp, Vsir, Wasf2, Wdfy4, Wdr81, Wfs1, Wipf1, Wnk1, Wsb2, Xpr1, Ybx1, Ywhag, Zbtb7a, Zc3hav1, Zeb2, Zfp36l2, Zfp704, Zmiz1, Zmiz2
